Organism: Homo sapiens
Source: Harmonizome dataset CM4AI KOLF21J CRISPRi Gene Perturbation Atlas
Set type: gene perturbation
Association: gene-gene perturbation associations by differential expression of gene A following perturbation of gene B
Measurement: gene expression by RNA-seq

Increased expression (217):
HPR, PARP3, MS4A4E, OR8A1, AKR1C2, MAGEA9, ZFP57, NDST4, UMOD, EPB42, NYAP2, FAM187B, DAO, PTGDR2, MICAL2, TBX20, SLC22A16, MS4A6E, NDRG1, TPBGL, GPR75, CCL5, CEP295NL, KCNE4, CPB2,
GNG13, IL2RB, PRDM12, CSNK2A3, OIT3, MAS1, SPAG8, CELF3, TNS4, NEU4, TAS2R1, DIRAS2, SLC23A3, NRROS, RAPSN, DEFB124, FSCN3, LRRC10B, FAM9A, MSX2, COXFA4L3, ZNF726, TRPC7, AMY1A, SRGN,
TBC1D3L, GIPR, ASB4, FOXC1, GPR37L1, SPATS1, PHF24, CPNE8-AS1, TEX54, LOC124904411, LOC124903233, CD8B2, ZNG1E, H3-4, PLPP4, LORICRIN, UGT2B7, ZNF705D, TACR2, CCR4, GJD2, GLP2R, BARHL1, RNF113B, MIA,
NHLRC1, S1PR5, SAA2, MPPED1, GATA3, OSTN, FAM107A, PRG4, MOV10L1, ROPN1, GPR85, HAL, TAS1R1, CYP3A4, WFDC10A, GNA15, HAMP, RBMXL2, ERICH3, RGS11, LCNL1, S100A14, CPSF4L, KLF2, LRRC46,
NPIPB15, USP17L7, ABCA13, PRRX1, SUN3, NTSR2, PRSS57, SCGB1A1, FCN3, OR2T12, KAZALD1, TMEM139, ORM2, KRTAP10-2, C1orf105, SLN, RASA4, POU4F1, GPR142, OTP, PHACTR3, CYP2D6, PSG8, IFITM5, IL40,
COL17A1, HK3, LY96, ITGB3, AMN, TPPP2, SIGLEC15, CFP, GCM1, ERAP2, ANXA8, OR52I2, FAM161B, MADCAM1, ADRA1B, MNX1, LOXL4, ANGPTL6, KIF19, LKAAEAR1, ANGPTL3, ST18, SGCA, CIB3, RAMP1,
DDX53, SLCO1C1, TMEM86A, RUNDC3A, SMC5, PDIA6, RBM38, NR1H3, ANKRD13C, CAT, PINX1, CIZ1, BRWD1, DNAI7, PRKCB, RBM39, CAPN10, NAT1, SLC19A3, CFAP141, ASB12, NAV3, DZIP1L, RPRD1B, EIF4ENIF1,
CEPT1, BET1, AUTS2, DCAKD, GARIN1B, GUCY1A1, ADGRV1, PTPRG, DNAJC3, CSAG3, SPINK13, GLB1L, RNF115, SIRT1, PHTF1, ZBTB24, SDC4, TOMM40, SEC63, DIMT1, CALU, GOLGA6C, RANBP3L, NAV1, KMT2D,
PCDHAC1, MYL7, WDR93, GPX3, TRPV3, SPINK14, ROM1, CDC34, UPP1, FANCC, SND1, STPG4, SPIN1, TMCO4, NFAT5, NBPF26, PPP2R2B

Decreased expression (99):
- HMGCLL1 (3-hydroxy-3-methylglutaryl-CoA lyase like 1)
- OVCH1 (ovochymase 1)
- PRR4 (proline rich 4)
- CCDC83 (coiled-coil domain containing 83)
- SPRR2F (small proline rich protein 2F)
- RASSF10 (Ras association domain family member 10)
- ALX1 (ALX homeobox 1)
- ASCL3 (achaete-scute family bHLH transcription factor 3)
- LAT (linker for activation of T cells)
- PXT1 (peroxisomal testis enriched protein 1)
- MST1 (macrophage stimulating 1)
- TMC2 (transmembrane channel like 2)
- IRF8 (interferon regulatory factor 8)
- RSPH6A (radial spoke head 6 homolog A)
- CYP2E1 (cytochrome P450 family 2 subfamily E member 1)
- CX3CL1 (C-X3-C motif chemokine ligand 1)
- LRRC55 (leucine rich repeat containing 55)
- SYCP3 (synaptonemal complex protein 3)
- OLIG1 (oligodendrocyte transcription factor 1)
- PIGO (phosphatidylinositol glycan anchor biosynthesis class O)
- SLC39A5 (solute carrier family 39 member 5)
- THRSP (thyroid hormone responsive)
- TRPV5 (transient receptor potential cation channel subfamily V member 5)
- MAEL (maelstrom spermatogenic transposon silencer)
- KISS1 (KiSS-1 metastasis suppressor)
- GJA4 (gap junction protein alpha 4)
- LRRC32 (leucine rich repeat containing 32)
- SERPIND1 (serpin family D member 1)
- MAMLD1 (mastermind like domain containing 1)
- SLC6A13 (solute carrier family 6 member 13)
- LINC02798 (long independently transcribed non-coding RNA 2798)
- EPOP (elongin BC and polycomb repressive complex 2 associated protein)
- PDE2A (phosphodiesterase 2A)
- STK32A (serine/threonine kinase 32A)
- ZNF853 (zinc finger protein 853)
- ST8SIA4 (ST8 alpha-N-acetyl-neuraminide alpha-2,8-sialyltransferase 4)
- FAT2 (FAT atypical cadherin 2)
- RAB27B (RAB27B, member RAS oncogene family)
- HMGB1 (high mobility group box 1)
- LRRIQ1 (leucine rich repeats and IQ motif containing 1)
- SS18L2 (SS18 like 2)
- CXorf38 (chromosome X open reading frame 38)
- ECSIT (ECSIT signaling integrator)
- HDAC8 (histone deacetylase 8)
- CHRNB1 (cholinergic receptor nicotinic beta 1 subunit)
- SAMD10 (sterile alpha motif domain containing 10)
- ZNF583 (zinc finger protein 583)
- CDC42EP1 (CDC42 effector protein 1)
- FGFBP3 (fibroblast growth factor binding protein 3)
- SFXN4 (sideroflexin 4)
- MRE11 (MRE11 double strand break repair nuclease)
- SULF2 (sulfatase 2)
- CRHR1 (corticotropin releasing hormone receptor 1)
- GRK7 (G protein-coupled receptor kinase 7)
- PWWP3B (PWWP domain containing 3B)
- DUSP13B (dual specificity phosphatase 13B)
- ESRP1 (epithelial splicing regulatory protein 1)
- PGK1 (phosphoglycerate kinase 1)
- THYN1 (thymocyte nuclear protein 1)
- RTN4RL2 (reticulon 4 receptor like 2)
- ABHD17A (abhydrolase domain containing 17A, depalmitoylase)
- CACNB3 (calcium voltage-gated channel auxiliary subunit beta 3)
- IFT70B (intraflagellar transport 70B)
- MRM3 (mitochondrial rRNA methyltransferase 3)
- STN1 (STN1 subunit of CST complex)
- PCSK6 (proprotein convertase subtilisin/kexin type 6)
- GRAMD4 (GRAM domain containing 4)
- GRHL3 (grainyhead like transcription factor 3)
- CNGA4 (cyclic nucleotide gated channel subunit alpha 4)
- NR1D1 (nuclear receptor subfamily 1 group D member 1)
- NDUFB2 (NADH:ubiquinone oxidoreductase subunit B2)
- RHOU (ras homolog family member U)
- PTRH2 (peptidyl-tRNA hydrolase 2)
- ZNF555 (zinc finger protein 555)
- MED13L (mediator complex subunit 13L)
- DUSP1 (dual specificity phosphatase 1)
- CHMP1A (charged multivesicular body protein 1A)
- EIF3J (eukaryotic translation initiation factor 3 subunit J)
- ADH5 (alcohol dehydrogenase 5 (class III), chi polypeptide)
- HSPE1 (heat shock protein family E (Hsp10) member 1)
- ADAM12 (ADAM metallopeptidase domain 12)
- RGPD5 (RANBP2 like and GRIP domain containing 5)
- PCDH20 (protocadherin 20)
- OR2A7 (olfactory receptor family 2 subfamily A member 7)
- MYO18B (myosin XVIIIB)
- MRPL53 (mitochondrial ribosomal protein L53)
- PSMB3 (proteasome 20S subunit beta 3)
- PALM2AKAP2 (PALM2 and AKAP2 fusion)
- GPR160 (G protein-coupled receptor 160)
- F3 (coagulation factor III, tissue factor)
- PRPS2 (phosphoribosyl pyrophosphate synthetase 2)
- FAM149A (family with sequence similarity 149 member A)
- C2orf76 (chromosome 2 open reading frame 76)
- MED14 (mediator complex subunit 14)
- NCAN (neurocan)
- NRG4 (neuregulin 4)
- PPP1CC (protein phosphatase 1 catalytic subunit gamma)
- GTF2A2 (general transcription factor IIA subunit 2)
- MIF4GD (MIF4G domain containing)

Set: CRELD2
cysteine-rich with EGF-like domains 2.  (NCBI Entrez Gene Database, 79174)
